# BRD-K41684304

Organism: Homo sapiens
Source: Harmonizome dataset LINCS L1000 CMAP Chemical Perturbation Consensus Signatures
Set type: small molecule perturbation
Association: gene-small molecule associations by differential expression of gene following small molecule perturbation
Measurement: gene expression by L1000 assay

Increased expression (343):
P4HTM, E2F2, CD40, PLEKHM1, EGF, HSD17B11, DDX42, NOS3, NPAS2, NUDT21, WASHC4, SRCAP, ZNF197, TMEM147, FGFR4, ZBED4, PRKAA2, IFT22, UMOD, WAS, KCNK15, RASGRF1, SPAG16, TUBGCP5, COX6B1,
WDHD1, CPAP, ADAMTS8, POU3F4, RIBC2, GRHPR, GP2, STMN3, CA12, FABP6, RORB, KIF11, MAGEA11, EPN3, ZNF749, ADAM2, TLX2, GRAMD1C, TNFAIP2, ANKRD27, ARIH2, PLTP, BCL2L11, RHOF, LSM14A,
OPRM1, RNF43, RUBCNL, GATM, INPP5B, PAH, AGFG1, PER2, UBA2, CD163, AQP4, GRIK4, AIF1, CDR1, TREH, DKK4, RPL23A, GNB1, AVPR2, ATP6V1B1, TMED3, LRRC14, ST6GALNAC2, SAE1, TMEM243,
PRLR, SMAD5, IRGQ, ZNF623, ADCY6, ARL6IP4, OPN1SW, PLA2G2E, GGNBP2, PPP3R1, LGALS13, HNRNPA3P1, RANBP17, HTR1E, AIRE, RPS11, PDGFB, HIF1AN, RBM12B, HAUS5, AGMAT, SELENOW, GCHFR, CHMP2A, RPL10L,
ABLIM1, GOLGA3, XIC, ZNF516, KLC1, PTH1R, CHAT, CAMK2N1, CCDC106, GFI1B, PAPOLB, PSME3, OR2W1, GOLGA2, ANKRD40, MGAM, KLK7, TUBB1, PAK2, CRHR1, PCDHA5, CENPBD2P, SUV39H2, GPALPP1, TSPAN9,
GAD1, SKA1, E2F8, KLHDC8A, NDUFAF3, VKORC1, KMT5A, CYP4B1, CDX4, VRK3, NOX1, ADCY3, RAD21L1, NEIL3, OR2F2, MRPL36, AQP2, KCNJ1, SLC12A1, DNMBP, CX3CL1, PTPN11, NDP, TRIO, WEE1,
CDKL1, LRRC19, KRTAP1-3, USP8, NPHS2, RPL36AL, LAMB2, CDC42EP4, PSMC5, ARL4D, IREB2, CTSH, DNALI1, PLPP2, FIRRM, SUPT4H1, RPS14P3, CRYBB2, LGALS2, DNAAF11, VPS39, PRKCA, ACTL7B, AICDA, ADAM3A,
SLC7A9, HCK, ATG16L1, SPATA31F2P, ANKMY1, ZNF484, FJX1, OGFOD2, IPO8, CLINT1, UBE2N, TMEM40, CRACDL, SRC, SIX6, ANKRD34C, COLEC11, MED13, RAB3GAP1, SPC25, ZNF549, PDX1, ONECUT2, MTMR10, KMT2B,
SLC5A12, RYR1, SIK1, USP7, THSD4, RNASE1, PYY, GLUL, UIMC1, SPEF1, THG1L, ATP5MC2, TAF1A, RPS18, SDHAF1, EPHA5, PLA2R1, CRIM1, HTN3, DARS2, LRRC8B, LGALS9, MMS19, SLC22A13, PSMC4,
SMG1, GMFG, CYFIP1, UBE2D2, RPL27A, CKMT2, ADRA1B, LAMP2, SPACA1, GABRA5, RPS14, PMM1, SPINK2, E2F3, OBI1, ITPKB, PDCD5, HNRNPA3, CHM, CEP290, ETV2, CYP2R1, DMWD, ZBTB33, ZNF324B,
PNLIPRP2, HERC6, ATP11A, ESR1, TMA16, SPICE1, ZNF473, MAGEC3, SERPING1, RPS24, FAF1, GRIN2C, DFFB, IRS1, STAT6, SSTR5, SUPT16H, ARL2BP, WDR76, ETV3, KIF23, RPLP1, ZNF302, EP400, PMP2,
POLQ, POGK, HTR7, OSGIN2, MEIS1, HIGD2A, FGG, CYB5R2, TSC22D1, ARHGAP11A, ALDH1L1, NINJ2, TAF15, SLC1A3, PAWR, MAST4, SLC4A10, WRNIP1, ENTPD2, PDZD8, EIF3K, KNTC1, DOCK4, HTR7P1, CRH,
LAPTM5, FAM131A, CSNK1A1, MAP3K13, FGD6, OXCT2, COL18A1, XPNPEP3, TFEC, ANP32A, COG2, TINF2, NACA2, CYP17A1, EPS15, PDZD2, KCNE1, MAPK14, SLC4A7, NEIL1, MCF2L2, ZCCHC2, GIGYF2, ACO2, BRCA2,
EEF1A2, MMRN1, MYO7A, RAB11FIP3, C2, HUNK, FADS1, ACOXL, ATP8B3, LY75, TBCB, MLLT10, CYP19A1, NECAB2, GPX1, LHFPL2, CSNK2A1, EREG

Decreased expression (278):
CDC20, DYNLT3, GSTZ1, CD320, LSM5, GBA1LP, CYCS, CCDC86, ACAA2, C2CD5, AP5S1, PLSCR3, ACAA1, PTGDR2, B4GALNT1, SUPV3L1, CD96, ACADL, ATP6V1D, TPD52, XYLT1, CCND2, TIMP1, KLRB1, TPK1,
STIMATE, RCBTB2, CBLIF, PROM1, UROD, NPFFR1, NUDT9, H2AX, GNMT, ANXA4, TIAM1, CASP10, COMMD9, GMPS, ZNF85, NFRKB, CDH1, NKX2-2, GDF3, SMPDL3A, ATP10D, RBM47, LINC03124, MUC6, SLC37A4,
SDCBP, CCR2, MT2A, GRK5, KCNE2, CKS2, CD160, RFPL2, LIPF, ST3GAL6, DNAH2, DMBT1, CCDC28A, HGFAC, MXI1, PRDX2, CYP3A43, LPAR6, ZNF44, CCDC71, SOX10, ICOS, ATP4B, FRZB, RDH5,
GARS1, CYP7B1, ROPN1B, MRPS2, CDC5L, IMPDH1, GSTA4, AUH, SEMA7A, TOR1AIP1, MGP, HSPA1L, GOLM1, PCDHGA9, SIRT3, LPAL2, PTPRG, GRIN1, FAR2, ARVCF, PHKG2, PCNA, SLC14A2, CBFA2T2, KRT18,
FOXH1, TRIT1, CKS1B, PRC1, PDE3B, GH2, TLX1, PEX26, RND3, SLIRP, HUS1, DACT1, VPREB1, SLC2A3, CD244, NAT2, ZCWPW1, INTS12, NLGN4Y, RRM1, SMARCAL1, TK1, TENT5C, NXPH4, RCAN2,
CEP15, PIP5K1B, TUBB6, PSG9, MRPL9, RCAN1, MPP1, GFRA4, NR4A3, SLC26A4, PUS3, IQSEC3, FGF13, MDFI, BAAT, CNTLN, AHI1, PLOD2, SUGCT, BCAS2, ACSM5, RAP1GAP2, CCR8, TRMT2A, A4GNT,
CCT2, ZDHHC24, GZMK, SLC4A1, PRKCH, ABCC9, RBM4, RET, PDE1C, RAB6B, GPM6B, MTMR2, TMEM187, RBBP6, GYG2, ARHGEF38, TRPM8, SH2D3C, ABHD6, MAF, SLC66A3, PTCD1, ALDH9A1, SLC35A5, MMADHC,
NELL1, CA14, IL13, SV2B, KCNH6, RLN1, BTN2A3P, ZNF43, ARG2, GRM6, MAP2K7, SYNCRIP, C22orf46P, CBX3, LXN, PDIA2, EFR3B, DYSF, TPT1, PRPF4, OSBPL1A, MMACHC, XCL1, NEU1, HRH2,
ANK1, DOK3, ACTMAP, PKMYT1, TMEM53, CALCB, ISL1, MMP24, CNTFR, CYP2C19, SNX10, ZNF93, KRT83, CAND2, PPP1R14B, SKAP2, ENDOG, GLB1L2, TEX41, JAKMIP2, RUNX1T1, KALRN, PGAP2, PNMA8A, RNF121,
CHRND, CCL25, DKKL1, RPS6KA4, SEPTIN9, RNF125, PAAF1, INTS13, TNIK, ENPEP, FEN1, APOF, NR3C1, BCKDHB, ENO3, TAX1BP3, AVL9, ALAS2, RUSC2, MRPL48, HSPA8, FSD1, PXDC1, PTS, PRG4,
TMEM255A, PFKL, GOLGA5, HOXC13, TRMO, HSD17B12, SLC67A1, FCGR2B, SIX1, BDH2, TYMS, CITED1, TRAPPC10, FBXL18, SC5D, PTGIS, CDH17, CCS, PSMA2, GAST, UBA5, HRH3, SLC25A21, C1QTNF3, TMEM140,
NDOR1, CD177, DNASE1L3
